GSE129020 PHOSPHO1-Knockout Mm BAT
Homo sapiens, Enrichr library Diabetes Perturbations GEO 2022

Study: GSE129020
Set type: genes differentially expressed in disease samples or models against controls
Resource: https://appyters.maayanlab.cloud/#/Gene_Expression_T2D_Signatures

Up-regulated or higher (166):
DOCK11, CLIP4, DZIP3, JRKL, ITGAX, CEP85L, CHRDL1, TRPM7, LPAR4, IFIT2, SNCAIP, INPP4B, FANCD2, SYCP3, MPP7, ARAP2, BMP3, NAP1L3, CPEB4, DMXL1, PANK3, ZBTB10, ACADSB, FAM135A, HGF,
PTPRZ1, TRPC1, CLOCK, LYST, CHL1, LRRK2, REV3L, TCAP, PRR16, B3GALT1, FCHO2, PRPF39, AFMID, CD163, SLFN5, ANGPT1, RANBP3L, SCN7A, PNPLA8, ARHGAP18, CALCRL, TRIM23, KLHL24, MIB1, CNTF,
ADAMTS6, ZBTB41, NTNG1, HOXD4, CDH19, USP15, LRCH2, SNX13, NLRP12, NKX2-1, ZFP62, CEP112, PSD3, ALB, ESCO1, LARP4, TUBG2, BRWD3, MYOM1, PIK3AP1, DYNLT3, SULT1E1, PPP1R3A, ODF2L, SAA1,
ATP11C, MLLT3, PTPN4, CASP4, NBEAL1, SACS, LNPEP, MAP3K2, DDX3Y, TRHDE, MST1R, STAG2, ZHX1, CDC27, PCMTD1, CHM, CCP110, ATAD2, CERS6, CLEC9A, NCAM2, SUZ12, WDFY4, SHPRH, MYBPC2,
LCORL, PIK3CG, CD2AP, PET117, FGF7, LCOR, PCDH20, CWC22, SP3, ISM1, NR3C2, ABCA5, CNR1, PIBF1, MYO1B, CEP70, MPDZ, PRKDC, ANKEF1, SYDE2, RICTOR, CFB, KDM7A, ECT2, OSBPL8,
ACBD5, RNF6, HDX, HS6ST2, MAP2, LYSMD3, NPAS2, CHML, PPIP5K2, CILP, FANCI, FAM13C, SMC5, FGF2, FAM199X, SH3D19, ABCD2, BCHE, ATAD5, B3GALT2, TOP2B, DHX9, FHL5, DZIP1, ENOX1,
PDGFD, ALKBH8, DIO2, DRP2, ACAP2, SLC16A12, EPHA7, NANP, CXXC4, EYA1, NEDD4, GUCY1A2, ADAMTS12, PAG1, PIK3C2A, KIF13B

Down-regulated or lower (162):
ACKR1, ACTG2, ADNP, AHNAK2, AIMP2, ALOXE3, ANKS1B, APLN, APOA2, ASB16, ASCL4, ASTN1, ATOH8, B3GNT8, BACE2, CCDC57, CCL17, CD19, CD40, CDC25C, CEACAM20, CFAP45, CHRNB1, CISH, CLDN19,
CMTM5, CNTN1, CNTNAP2, COA4, COX4I2, CST6, CYTL1, DDI2, DEGS2, DLX6, DMGDH, DNAH3, DOK5, DSG2, DUSP2, EGFL8, ERF, EXOSC6, F10, FKBP1B, FMR1NB, FOSL1, FOXF2, FXYD5, GAL3ST3,
GCM1, GCSAM, GFAP, GLCCI1, GPR26, GPR4, GPRC5A, GREM1, GYPA, HOXB1, HOXC9, HS3ST1, IFITM3, INSL3, INSRR, ITGB4, KCNC1, KCNE3, KLK14, KYNU, LIPH, LRRC7, LRRTM1, MALL, MAP1A,
MDFI, MFRP, MSMP, MYCBPAP, MZB1, NCAN, NECTIN1, NGFR, NLGN1, NOC4L, NPTX1, NRSN1, ORM2, PCDHGA5, PCLO, PDE6G, PDLIM1, PDLIM7, PGF, PHOSPHO1, PLAC8, PLET1, PLPPR2, POU1F1, POU3F1,
PPAN, PRKAG3, PRKCZ, PRKG2, PRR15L, RAPGEFL1, RBP1, REC114, REM1, RMI2, RND2, RNF225, RYR2, S1PR2, SASS6, SCN1A, SCO2, SERPINB10, SEZ6, SFTA2, SH3BGRL3, SHANK1, SLAMF8, SLC10A2, SLC12A8,
SLC26A3, SLC26A9, SLC4A11, SLC6A4, SLC7A4, SLC9A7, SMCO1, SMIM3, SMPD3, SOX11, SPHK1, STEAP1, SULT6B1, SYN3, TBATA, TGFB1I1, THG1L, TIPE1, TNFRSF18, TNFSF12, TOMT, TOX2, TPBG, TRAF1, TREM2,
TRIM47, TRPM2, TSKU, UBE2QL1, UNC13C, UPP1, VWA1, WDR38, WFDC3, XCL1, XKRX, ZIC3
